# BEHOT experiment 32

Organism: Homo sapiens
Source: LncRNA2Target, expression changes after lncRNA knockdown or overexpression

Genes that go up (13):
AGBL5, ATP2B1-AS1, CNST, CXXC5, DHX32, GABRB3, GDF15, INSM2, LTAP1, OAF, RPS16P1, RSRP1, UNC50

Genes that go down (14):
- BCL11A (BCL11 transcription factor A)
- CENPF (centromere protein F)
- CPA4 (carboxypeptidase A4)
- DDC (dopa decarboxylase)
- GPT2 (glutamic--pyruvic transaminase 2)
- LOC100134868 (uncharacterized LOC100134868)
- MAP4K5 (mitogen-activated protein kinase kinase kinase kinase 5)
- PON2 (paraoxonase 2)
- RCN1 (reticulocalbin 1)
- RPS7 (ribosomal protein S7)
- SEPTIN5 (septin 5)
- SRRT (serrate, RNA effector molecule)
- TRAF3IP2 (TRAF3 interacting protein 2)
- WDR4 (WDR4 tRNA N7-guanosine methyltransferase non-catalytic subunit)
